BD-85-IA32_0.01uM
Homo sapiens, Harmonizome dataset NIBR DRUG-seq U2OS MoA Box Gene Expression Profiles

Dose=0.01uM, 1-{(S)-3-[3-(4-Chloro-phenoxy)-azetidin-1-yl]-1-hydroxymethyl-propyl}-3-(5-ethyl-2-methyl-2H-pyrazol-3-yl)-urea, Chemokine CCR3 Antagonists targeting CCR3 (Novartis, 10287886)

Link: https://pubchem.ncbi.nlm.nih.gov/compound/10287886
Set type: drug perturbation
Association: gene-drug perturbation associations by differential expression of gene following drug perturbation
Measurement: gene expression by RNA-seq

Decreased expression (31):
RBP1, KRT17, RPL18, RPS3, COX8A, DHRS2, LAMTOR4, ANAPC11, MAGED1, JPT1, C12orf57, RPS5, MYL6, GSN, PHPT1, CXCL14, UBE2C, RPS14, UBB, VPS28, TMSB4X, FOXP1, SF3B5, DTYMK, RPS9,
NPC2, TFDP1, FAM50A, HSD17B10, PDXK, LGALS1
